Perturbed factor: HNRNPUL1 (DataSet_02_156)
Species: Homo sapiens
Database: KnockTF
Method: differential expression after knockdown or knockout of a transcription factor or cofactor; direction is not given

Most changed genes, in the source's order (500):
ECHDC2, WWC1, ATP8B1, ARMH1, MEGF11, GBP1, ABHD1, PDLIM3, CNGA1, IGFBP3, ROBO1, MAP2, SULF2, DPYD, COL5A1, FAT3, VGLL3, PNLDC1, JAML, ZFP91-CNTF, CYP19A1, MMP2, TNFRSF11A, RRAGD, PAQR5,
PIPOX, MGLL, TMIGD2, ZFP28, FHIP1A, SATB1, TBC1D30, FRY, GLI3, KCNH3, SORL1, MMP13, DUOX1, OSBPL1A, MYO10, PTPN14, LGI2, DNAAF8, STK32A, GPR4, HCST, FABP5P3, LOC100128398, SBSN, ANKAR,
PRAP1, CHN2, GGT5, NINL, ATP8B4, EPHA4, NCF2, PTPRE, ADAD2, PXT1, LOC100129138, APP, CLEC18A, LRRTM4, DMRTC2, ZNF610, MAB21L4, TBC1D10C, HUS1B, DUSP15, OLFM3, KLHDC8A, BGN, LOC63930, NPHS1,
FIBCD1, TBC1D3B, DGKG, GATA3, KLF17, IQCF3, CXCL16, BIRC7, KLK14, LYZL6, ANO2, ULK2, RASD1, XPNPEP2, MDH1B, ANK2, DPYS, MFAP4, TM4SF1, KCNJ5-AS1, ZNF682, TOX, NGFR, FBLIM1, LMCD1,
SAMD3, MT1H, CEACAM1, CLIP4, ASB16, KRT42P, TSPAN10, OMP, ZFR2, TMEM140, GAGE10, PRR5L, SOX8, MMP25, ISM2, LAX1, XAF1, SLCO1B1, SPTBN5, GNAL, SLC14A1, ME3, PSD3, LYNX1, PRKD1,
GALNT17, OR2C3, PCDHGA1, RGL3, HOMER2, ACOXL, FOS, CD74, LOC100268168, RRAD, CGB3, ITGA6, MYRIP, LRAT, TOX2, GPX5, TEKT3, CELA2B, PRDM16, C9orf153, HAVCR1, GNGT1, DEPP1, TRAF3IP3, ISL1,
HAL, CACNG7, MCHR1, RIPK3, CIDEB, GATA4, DUOX2, GCNT3, SLC5A12, SCARA5, FAM153A, SLC26A5, C8orf74, GRAMD1C, TMEM151B, NKPD1, CTSE, PCDHGA10, NRG2, CXADR, RAP1GAP2, ARTN, DOCK10, ENTPD8, RBP1,
FBLN2, SLC22A17, TMEM139, EGR1, CASP14, SACK1E, OSCP1, PMEPA1, CH25H, CD109, UGT1A10, RPPH1, ANKRD31, TDRD6, RAD9B, GABRA2, SH3RF2, SLC30A2, DNAJB13, S100A2, PIK3R2, ZNF837, PLS3, CARMIL1, UPK1A,
RIPOR2, PDE4D, FMOD, TRPV5, PRDM12, ZFHX2, PLAC8, ZNF827, PPP1R3A, BATF, TIMP4, OLFML2B, RNF150, GIMAP8, COL8A2, MCTP1, LPA, ABCA4, OR13A1, MGAM, RGMB, AP1M2, NEURL2, MAGEA11, SPOCK2,
NLRP3, TIPE2, DMKN, TEX101, DUOXA1, FAM151B, PDZK1, SPDYE7P, SYN3, ATL1, ZFP2, SLC2A10, ADAM22, GFI1, PRKCE, CENPBD1P, KRCC1, SPEF2, HOXA3, BTNL8, CHIT1, LEFTY2, FGD2, CYP39A1, ST14,
FOLR2, PHOSPHO1, NEO1, TEKT2, KLK4, ZNF804A, NR4A3, ZNF385B, GASK1A, AIM2, IL12A, SELENOV, ADAM32, LINC03040, RTN4RL2, CALCR, MATN2, FBXO16, LGI4, SNRPN, CTLA4, CARD18, ZNF790, PRUNE2, ZNF615,
PLVAP, SPATA21, PKD1L2, PCDHGB1, RPSAP9, SLC67A1-AS, KIF17, VCAN, FGFR2, FBLN1, CADPS2, DSP, MACROH2A2, RAB36, EYA1, CNFN, PAPPA2, PTGFR, HOXD13, MYH11, ANO3, PLCZ1, MMEL1, SYPL2, GRIP2,
DOCK5, GRIK4, HMGA2, DPYSL4, SLC5A10, TDRD9, SLC1A7, TMEM169, ZNF503, TTC16, ATOH7, PRSS55, TRARG1, AGBL4, FOXD3, GJA4, CGB7, ARHGEF33, TNF, SPRR2A, SCARF2, PCDHGA11, PCDHGB7, OTOAP1, VENTXP1,
CAPN5, SULT2B1, TRPA1, EML5, ENTHD1, POLN, KATNAL2, ARHGAP44, EBF4, LRRC8C-DT, TMEM132A, TGFBI, NECAB2, EPHA2, NECTIN4, LRRTM1, POPDC2, PGM1, TMEM40, FZD3, ARHGEF17, NLRC5, GSDMC, PTX3, C1orf220,
PCDH12, CXorf58, CHRM4, ATP10D, RASSF6, MIA, NID2, AQP9, KCNMB4, FBN3, AKNAD1, NPY1R, NKX3-1, FSTL5, MB, TRIM40, KLRC2, C6orf52, DUSP4, AIFM3, GDAP1, FJX1, SLC4A8, CACNA2D4, MMP23B,
SGCE, ZNF35, ELF3, H1-3, CYTH4, PITX3, CALCA, SCNN1A, GHR, OGFRL1, MAL2, SEMA3D, CABP1, PDHA2, WDR88, LPO, KIF5C, ZPLD1, LGALS4, EIF4E1B, ALX1, C2CD4C, MRGPRX2, SH2D5, PLCXD2,
CELF5, KLF4, CNTNAP2, MRPL1, NHSL1, PMS1, TSPAN15, SNORA71C, CACNA1F, CNN3, MFSD2A, KRABD2, CYTIP, NANOS1, CCR7, BTG4, CHCT1, CDK5R2, FBXW10B, TRIM2, SAMD9, KCNK15, LRRC25, S100A5, LMAN2,
ZNF556, FXYD1, MOBP, AOX1, COL25A1, NCR1, CALCRL, ASPHD2, ENAM, RAB33A, DISP2, ETNK2, SLCO3A1, TSPYL3, MYO15A, GGN, FMO5, SCARNA2, HES2, CHRM3, EGR3, SPMIP6, EML1, PCSK1N, FGG,
HHLA2, NBEA, CATSPERE, ENPP1, SNORA40, PUM2, NOP58, SYT13, WDR64, HSD17B13, LY6G5C, OTOR, ZNF22-AS1, ZNF546, SHD, MADCAM1, TRIM10, ADCY2, CLUL1, CALB2, NAALADL2, RASGEF1C, MYT1, ERMN, CD7,
MVP, SLC38A12, GNAO1, HNRNPUL1, SLC26A4, TRIM67, GALR3, CLIP3, TREX2, MAT1A, CCDC13, MAP6D1, TRUB1, FOSL2, FSAF1, TMEM100, ID2, CYBB, DNMT1, CACNA1G, CEACAM21, ARAP2, SYT1, ATP2B3, ST6GALNAC2
